Organism: Homo sapiens
Source: Enrichr library LINCS L1000 Chem Pert
Set type: genes differentially expressed after treatment with a drug or compound
Resource: https://clue.io/

Up-regulated or higher (16):
ADH5, ARID5B, CCR9, DHRS7, EYA2, FDFT1, FOXF1, GATD3, JPT2, LAP3, NVL, SH3BP5, SMNDC1, SYK, TCERG1, TMED10

Down-regulated or lower (6):
ADAMTS7 BABAM2 CD7 CDK16 IL1R1 KRIT1

Set: CPC014 MCF7 6H-s1176-10.0
